# Miclip Rna-Seq Ribo-Seq Molm13 GSE98623 1

Organism: Homo sapiens
Source: Enrichr library RNAseq Automatic GEO Signatures Human
Set type: genes differentially expressed between conditions of a GEO RNA-seq study

Up-regulated or higher (250):
PRKDC, NOLC1, AK2, H4C14, BLTP3B, HSPD1, HUWE1, CHCHD10, WDR3, NOP58, CCDC6, MUC1, TUBGCP2, GPRC5C, CANX, ALDH1L2, CERS2, MED12, ADA, NCSTN, SPN, BRD7, RPN2, CIZ1, AMD1,
SCD, PABPC4, VPS35, NAP1L1, PBX3, RRP12, RLIG1, CDC27, RAD21, SMARCA4, CHAMP1, ABCE1, DPH2, FASN, DLAT, UBE4A, LDHA, MICAL1, TUBA1B, LMAN1, PAICS, CTSG, P4HA1, SLC16A1, TFAM,
GARS1, KIF20B, SLC39A6, H2AC13, ZMYM4, AZIN1, RPL6, KCTD20, HEATR1, DAP3, RPSA, PHF3, NUCKS1, WASHC5, AGPAT5, PRKD3, ATP1B3, SEPTIN5, C1QBP, GBE1, XPOT, RMND5A, CLN6, PFKL, NUP155,
STOM, ATIC, VDAC1, CHML, DKC1, COXFA4, ME2, JMJD1C, ACAT1, EPB41L2, AIDA, PAFAH1B2, SOCS2, NUS1, SUCLG2, PPIA, CYP51A1, SYNCRIP, IARS1, CAD, MYC, PTGES3, PDCD5, TFRC, VDAC2,
RET, ANP32B, CNTN4, FBXO5, SEH1L, PGAM5, IL3RA, CCNY, HDAC2, CD74, NRAS, GOLGA8N, JAG1, ASF1A, ANAPC1, SPIN4, F3, BPNT2, SLC7A1, UBE2N, SERBP1, ZHX1, STK24, TBC1D30, PTEN,
ALDH18A1, GYS1, CST7, SC5D, GANAB, H4C3, ABCB10, PIEZO1, GNL3, PDLIM1, SLC2A1, TBC1D2B, PDS5A, NUP160, OSBPL9, N4BP2L1, HAX1, BMI1, GMPS, SSRP1, DPP3, FUBP1, ENO1, ARSB, SF3B3,
TALDO1, MYBBP1A, ZBTB33, NOTCH2, TOP2A, STRADB, SLC38A1, ADGRE2, PHB1, ANKRD33B, SIGMAR1, FARSB, BRIX1, KDM1B, ALG3, MYO1B, BEX1, LARS1, LRP5, DDB1, CD2AP, BCL2, WBP11, UCK2, GCN1,
ST13, IDH2, NUDCD1, MDN1, SACS, KLHL15, FGFR1, DEK, EIF2S2, IPO5, DNAAF5, LAPTM4B, CERS6, LRRC58, ZMYM3, GALNT1, MMAB, NUP205, PUS7, PWP1, RB1CC1, PPFIBP1, HSD17B12, CAPRIN1, SEC63,
GCFC2, SATB2, ZNF395, BCAT1, NAGA, KCNQ3, SEMA7A, NUP54, AIF1, PLEKHA3, DBN1, TNFRSF13C, NADK2, CCDC47, MCM3, MLC1, ZFP36L2, R3HDM1, LYPLA1, XPO4, NLN, MRPS30, ACACA, ANP32E, MAPKAPK3,
PSMA1, METAP1, RIOK1, FBXW5, PA2G4, PPIP5K2, SLC39A8, DACH1, FBXO7, SMC4, POLD2, LRPPRC, UBQLN1, SEPTIN6, CAND1, KIF2A, BROX, UCP2, PTENP1, PODXL, NOB1, EBNA1BP2, VARS1, ADGRL1, UBA2

Down-regulated or lower (250):
ABCA1, ADAMDEC1, ADCY4, ADD3, ADGRE3, ADM, AMY2B, ARHGEF11, ASAP1, ATP6V0A1, ATP6V0D1, ATXN7L3, AZI2, B3GNT5, BCL6, BRI3, BRK1, BSG, BST1, BTG1, C1orf162, C3orf62, C9orf72, CA5BP1, CACNA1E,
CCDC93, CCPG1, CD163, CD63, CD93, CDC42EP3, CDK5RAP3, CEBPG, CERT1, CFAP54, CFAP70, CFLAR, CHKA, CHMP4B, CIDECP1, CKAP4, CLEC2D, CLN3, COL6A3, CPEB4, CPNE8, CPVL, CRISPLD2, CTSD, CXCL8,
CYBB, CYP1B1, CYP2E1, CYTH1, DDX6, DGAT2, DGKH, DGKZ, DMXL2, DNAH1, DOK3, DUSP22, EAF1, EIF4E3, ELK3, EPAS1, ERV3-1, ESRRA, F11R, FAR2, FBXL5, FBXO30, FHIP1B, FNIP2, FOSL2,
FOXN3, GABARAP, GABARAPL1, GAS6, GLIPR2, GPNMB, GPX4, GREB1, GRINA, H2BC21, HEBP2, HEXA, HP, HRK, HSD17B4, IER3, IFNGR1, IL1B, IL1RN, IQGAP1, IQGAP2, ITGAM, ITGAX, ITPRIP, JAZF1,
JUN, KANSL1L, KCP, KIF1C, LACC1, LAMC1, LAMP1, LEPROT, LGALS3, LPAR2, LRP1, LRRC25, LRRK2, LYSET, LYZ, MAP1LC3B, MAPK14, MARCHF2, MEFV, MEGF9, MGAT1, MIPOL1, MNDA, MOB1B, MORC4,
MOSPD2, MPPE1, MTMR6, MTUS1, MYO6, MYOF, N4BP2L2, NAV3, NBPF19, NFKBID, NKG7, NLK, NLRC5, NPL, NRP1, NUPR1, OLR1, OSBPL11, OSTM1, PCM1, PDE2A, PDXK, PGPEP1, PHLDA1, PICALM,
PILRA, PINK1, PLEC, PLEKHM1P1, PLEKHM3, PPM1B, PPP2R5A, PRKCB, PTGFRN, QPCT, RAB13, RAB29, RAB8B, RABGAP1L, RAP2B, RAP2C, RASSF4, RBM3, RESF1, RFLNB, RHOG, RIN3, RNASE2, RNASEK, RNF13,
RNF135, RNF7, RNPC3, RP11-295K3.1, RP11-384K6.6, S100A8, SASH3, SDCBP, SEC11A, SEC31B, SEMA6B, SERPINB1, SETD3, SIGLEC14, SIPA1L2, SKAP2, SKIL, SLC26A11, SLC2A4, SLC35D2, SLC38A7, SLC43A2, SLC7A11, SLC7A2, SLC7A7,
SLFN5, SLITRK4, SMCR8, SMPDL3A, SOAT1, SOD2, SRA1, SRD5A1, SRGAP1, STAM2, STARD13, STX7, SYNJ1, TENT5A, TFE3, TFEC, THEMIS2, TIPE1, TMEM219, TMEM38A, TMEM50A, TMEM9B, TMTC2, TNFAIP2, TNFAIP8,
TNXB, TOM1, TP53INP1, TP53INP2, TREM1, TRIM21, TRIM38, TSPAN14, TTC14, TTLL3, UBTD1, USP4, UST, UTP14C, VSIR, VWA5A, WASHC2C, WIPI1, WSB1, ZBED11, ZBTB18, ZCCHC24, ZFYVE16, ZNF117, ZNF703

Study: GSE98623
